Organism: Homo sapiens
Source: Enrichr library LINCS L1000 Chem Pert
Set type: genes differentially expressed after treatment with a drug or compound
Resource: https://clue.io/

Up-regulated or higher (62):
ABCG1, ACTG2, AGR2, AKR1B10, AKR1C1, AKR1C2, AKR1C3, ASS1, BASP1, BEX1, BHLHE40, BLNK, C6orf62, CDKN1A, CHRDL1, CP, CYRIA, DCLK1, DDIT4, DIRAS3, DLK1, DUSP4, EPAS1, ETV5, FAM3C,
FCGBP, FTH1, FUCA1, HERPUD1, HOOK2, IGSF1, IRS2, ITM2A, KCNMA1, KLHL21, KRT17, MAST4, MEF2C, MT1E, MT1F, MT1H, MT1X, NFIL3, NFKBIA, NPTX2, NT5E, NTRK2, NTS, OLFM1, PEG3,
PER2, POSTN, RBM47, SCGB2A2, SFRP1, SIK1, SMARCA2, TENT5A, THY1, TSC22D3, TST, XYLT1

Down-regulated or lower (31):
- HOXA5 (homeobox A5)
- HOXB2 (homeobox B2)
- SPTAN1 (spectrin alpha, non-erythrocytic 1)
- ETS1 (ETS proto-oncogene 1, transcription factor)
- PEX11A (peroxisomal biogenesis factor 11 alpha)
- EIF1AY (eukaryotic translation initiation factor 1A Y-linked)
- TBX2 (T-box transcription factor 2)
- PLAAT3 (phospholipase A and acyltransferase 3)
- BMP4 (bone morphogenetic protein 4)
- CHRNA3 (cholinergic receptor nicotinic alpha 3 subunit)
- GADD45B (growth arrest and DNA damage inducible beta)
- ADRB2 (adrenoceptor beta 2)
- DDX3Y (DEAD-box helicase 3 Y-linked)
- FOSL1 (FOS like 1, AP-1 transcription factor subunit)
- SOX9 (SRY-box transcription factor 9)
- CDK5R1 (cyclin dependent kinase 5 regulatory subunit 1)
- KDM5D (lysine demethylase 5D)
- COL11A1 (collagen type XI alpha 1 chain)
- SPINK1 (serine peptidase inhibitor Kazal type 1)
- BCL2A1 (BCL2 related protein A1)
- LEF1 (lymphoid enhancer binding factor 1)
- JUN (Jun proto-oncogene, AP-1 transcription factor subunit)
- ANXA3 (annexin A3)
- COL10A1 (collagen type X alpha 1 chain)
- CCNE2 (cyclin E2)
- ASPN (asporin)
- TMEM158 (transmembrane protein 158)
- GADD45A (growth arrest and DNA damage inducible alpha)
- MYC (MYC proto-oncogene, bHLH transcription factor)
- PLBD1 (phospholipase B domain containing 1)
- HES1 (hes family bHLH transcription factor 1)

Gene list: LJP006 MDAMB231 3H-dasatinib-0.12
